Set: CPC006 SW620 6H-nimodipine-10.0
Species: Homo sapiens
Database: Enrichr library LINCS L1000 Chem Pert
Set type: genes differentially expressed after treatment with a drug or compound
Resource: https://clue.io/

Up-regulated or higher (38):
- ASB4 (ankyrin repeat and SOCS box containing 4)
- ZNF783 (zinc finger protein 783)
- BHMT2 (betaine--homocysteine S-methyltransferase 2)
- ZNHIT3 (zinc finger HIT-type containing 3)
- ZNF787 (zinc finger protein 787)
- ZNF329 (zinc finger protein 329)
- CFLAR (CASP8 and FADD like apoptosis regulator)
- REEP5 (receptor accessory protein 5)
- CENPM (centromere protein M)
- TSPAN6 (tetraspanin 6)
- ARHGAP11A (Rho GTPase activating protein 11A)
- ZSCAN2 (zinc finger and SCAN domain containing 2)
- GUF1 (GTP binding elongation factor GUF1)
- ADA (adenosine deaminase)
- XPNPEP2 (X-prolyl aminopeptidase 2)
- PDGFRA (platelet derived growth factor receptor alpha)
- EXTL1 (exostosin like glycosyltransferase 1)
- KAZALD1 (Kazal type serine peptidase inhibitor domain 1)
- RAB11B (RAB11B, member RAS oncogene family)
- HUS1 (HUS1 checkpoint clamp component)
- LHCGR (luteinizing hormone/choriogonadotropin receptor)
- TRPM3 (transient receptor potential cation channel subfamily M member 3)
- MRPS16 (mitochondrial ribosomal protein S16)
- ZNHIT6 (zinc finger HIT-type containing 6)
- DUSP3 (dual specificity phosphatase 3)
- BHLHE40 (basic helix-loop-helix family member e40)
- UGGT1 (UDP-glucose glycoprotein glucosyltransferase 1)
- DOCK6 (dedicator of cytokinesis 6)
- EDA (ectodysplasin A)
- COG7 (component of oligomeric golgi complex 7)
- ASPN (asporin)
- ADRB2 (adrenoceptor beta 2)
- HDC (histidine decarboxylase)
- DNAH3 (dynein axonemal heavy chain 3)
- TLE6 (TLE family member 6, subcortical maternal complex member)
- ASS1 (argininosuccinate synthase 1)
- ZNF83 (zinc finger protein 83)
- ZNF79 (zinc finger protein 79)

Down-regulated or lower (27):
GPRASP3, OR2W1, NRG1, ACSF2, TIMCC, ATP6V0C, AGL, FAM135A, BAZ2A, ATXN7L1, NPRL3, DNAJB5, ASAP3, COBL, MTCL1, PAGR1, BIRC3, EPB41L1, APBB2, GZMK, ADCK2, APEH, CCKBR, ITSN1, CEP104,
ZNF10, ANAPC5
